Organism: Homo sapiens
Source: DSigDB
Evidence: expression signature from Connectivity Map microarrays

Down in HL60 cells (1):
- ATM (ATM serine/threonine kinase)

Compound: cytisine
